CPC017 NPC 24H-methotrimeprazine maleat salt-10.0
Homo sapiens, Enrichr library LINCS L1000 Chem Pert

Set type: genes differentially expressed after treatment with a drug or compound
Resource: https://clue.io/

Up-regulated or higher (22):
ATOSB, ATP2B4, ATP6V1E1, BMP15, CD58, CDK1, CLCNKB, DDB1, DR1, EDA, FKBP14, FOXM1, GM2A, ICE1, IFT81, KRT6B, PDPK1, RASGRP2, SHTN1, SSTR3, TDRD3, TGFB1

Down-regulated or lower (35):
ABHD5, ACAT2, AKAP13, ANKRD12, ATG9A, CCHCR1, CD207, CD24, CD7, CHEK1, CHORDC1, CIRBP, CLCN7, CREBBP, CTTN, DDX19A, DPT, EPB41L1, FAS, GULP1, H2BC8, HBS1L, HNRNPH2, IL1R1, KBTBD2,
KHDC4, KLHL20, LIN7A, LSM14A, LSR, MRPS16, PCMT1, PGRMC1, POLB, PTPN21
